Gene set: BRD-K88573743_A443654_HEPG2_24_h_1.11_um
Species: Homo sapiens
Database: Harmonizome dataset LINCS L1000 CMAP Signatures of Differentially Expressed Genes for Small Molecules
Set type: small molecule perturbation
Association: gene-small molecule associations by differential expression of gene following small molecule perturbation
Measurement: gene expression by L1000 assay

Increased expression (97):
- 1060P11.3
- ABHD4 (abhydrolase domain containing 4, N-acyl phospholipase B)
- ADM (adrenomedullin)
- AREG (amphiregulin)
- ARL6IP5 (ARF like GTPase 6 interacting protein 5)
- ASXL1 (ASXL transcriptional regulator 1)
- ATP6V1H (ATPase H+ transporting V1 subunit H)
- BCL6 (BCL6 transcription repressor)
- BTG3 (BTG anti-proliferation factor 3)
- CD9 (CD9 molecule)
- CDKN1A (cyclin dependent kinase inhibitor 1A)
- CHERP (calcium homeostasis endoplasmic reticulum protein)
- CHMP1B (charged multivesicular body protein 1B)
- CLCA2 (chloride channel accessory 2)
- COL11A1 (collagen type XI alpha 1 chain)
- CSNK2A2 (casein kinase 2 alpha 2)
- DDX21 (DExD-box helicase 21)
- DLX5 (distal-less homeobox 5)
- DUSP14 (dual specificity phosphatase 14)
- DUSP6 (dual specificity phosphatase 6)
- DUSP7 (dual specificity phosphatase 7)
- ELL2 (elongation factor for RNA polymerase II 2)
- EMP1 (epithelial membrane protein 1)
- FAS (Fas cell surface death receptor)
- FNTA (farnesyltransferase, CAAX box, subunit alpha)
- FOSL1 (FOS like 1, AP-1 transcription factor subunit)
- FOXJ3 (forkhead box J3)
- GAB2 (GRB2 associated binding protein 2)
- GAD1 (glutamate decarboxylase 1)
- GADD45A (growth arrest and DNA damage inducible alpha)
- GBP2 (guanylate binding protein 2)
- GPC1 (glypican 1)
- H1-2 (H1.2 linker histone, cluster member)
- H2BC12 (H2B clustered histone 12)
- HBEGF (heparin binding EGF like growth factor)
- HECA (HECA ribonucleoprotein granule regulator)
- IGFBP7 (insulin like growth factor binding protein 7)
- INPP1 (inositol polyphosphate-1-phosphatase)
- KHDC4 (KH domain containing 4, pre-mRNA splicing factor)
- KLHL24 (kelch like family member 24)
- KRT17 (keratin 17)
- KRT6B (keratin 6B)
- LIMA1 (LIM domain and actin binding 1)
- LUC7L3 (LUC7 like 3 pre-mRNA splicing factor)
- MAFB (MAF bZIP transcription factor B)
- MAFF (MAF bZIP transcription factor F)
- MALT1 (MALT1 paracaspase)
- MAST2 (microtubule associated serine/threonine kinase 2)
- MED17 (mediator complex subunit 17)
- MIR22HG (MIR22 host gene)
- MITF (melanocyte inducing transcription factor)
- MME (membrane metalloendopeptidase)
- MT1E (metallothionein 1E)
- MT1H (metallothionein 1H)
- MT1X (metallothionein 1X)
- MTCL1 (microtubule crosslinking factor 1)
- MYBL1 (MYB proto-oncogene like 1)
- MYO6 (myosin VI)
- NT5E (5'-nucleotidase ecto)
- NUP58 (nucleoporin 58)
- PBX3 (PBX homeobox 3)
- PCGF2 (polycomb group ring finger 2)
- PIP4K2B (phosphatidylinositol-5-phosphate 4-kinase type 2 beta)
- PLA2G15 (phospholipase A2 group XV)
- PTHLH (parathyroid hormone like hormone)
- RAB38 (RAB38, member RAS oncogene family)
- RB1CC1 (RB1 inducible coiled-coil 1)
- RNF6 (ring finger protein 6)
- RNMT (RNA guanine-7 methyltransferase)
- RRAGC (Ras related GTP binding C)
- RSL1D1 (ribosomal L1 domain containing 1)
- RUNX3 (RUNX family transcription factor 3)
- SAT1 (spermidine/spermine N1-acetyltransferase 1)
- SCGB2A2 (secretoglobin family 2A member 2)
- SCPEP1 (serine carboxypeptidase 1)
- SERPINE1 (serpin family E member 1)
- SESN1 (sestrin 1)
- SGK1 (serum/glucocorticoid regulated kinase 1)
- SLC25A36 (solute carrier family 25 member 36)
- SLC30A1 (solute carrier family 30 member 1)
- SLC39A6 (solute carrier family 39 member 6)
- SMAD3 (SMAD family member 3)
- SPINK1 (serine peptidase inhibitor Kazal type 1)
- SPRR1B (small proline rich protein 1B)
- STK17A (serine/threonine kinase 17a)
- STX3 (syntaxin 3)
- TENT5A (terminal nucleotidyltransferase 5A)
- TGFBR2 (transforming growth factor beta receptor 2)
- TKTL1 (transketolase like 1)
- TOB1 (transducer of ERBB2, 1)
- TRAF3IP2 (TRAF3 interacting protein 2)
- TRAK1 (trafficking kinesin protein 1)
- TUFT1 (tuftelin 1)
- WEE1 (WEE1 G2 checkpoint kinase)
- ZBTB18 (zinc finger and BTB domain containing 18)
- ZNF274 (zinc finger protein 274)
- ZNF91 (zinc finger protein 91)

Decreased expression (125):
ADA2, ADI1, AGT, AKR1C1, AKR1C2, ALDH2, ALDH3A2, ALDOC, ANXA6, ASS1, B9D1, C7, CADPS2, CALCA, CBS, CCNA2, CEBPA, CETN3, CHMP4A, CIRBP, CKB, COL1A2, COL3A1, COL6A3, CP,
CPS1, CPVL, CYBA, DAPK1, DBI, DCN, DCTD, DHCR24, DLD, DPYSL2, EDNRA, EPB41L2, EPHX2, ETS2, FADS1, FDFT1, FGA, FGB, FGG, GALE, GATM, GJA1, GLDC, HBB, HLA-DQA1,
HMGA2, HPRT1, HS2ST1, ID1, IDH1, IDH2, IFI35, IFITM2, IFITM3, IGFBP5, IGHD, IGKC, IGKV1-5, IGLL3P, IGLV2-23, IL1R1, IMPA2, IQGAP2, JCHAIN, KRT19, LAP3, LCN2, LEPR, LMNB1, LPCAT1,
LRRC17, LTBP1, LTF, LUM, MAN1A1, MARCHF6, MCM5, MPC1, MTCH2, NBN, NEFH, NIPSNAP1, NMI, NPY1R, NR2F1, NREP, ODC1, ORM1, PAH, PAPSS2, PCCB, PCP4, PGD, PPA2, PRDX2,
PSMD4, RARRES2, RBP4, RELN, RIDA, SCCPDH, SELENBP1, SERPIND1, SFTPB, SKIC8, SLC7A11, SORD, SORL1, TARP, TAX1BP3, TF, TMEM176A, TMEM176B, TNFAIP6, TSPAN6, TSPYL5, UGT2B28, USP18, VCAN, ZIC1
